TRMT2B
Homo sapiens, CM4AI KOLF21J CRISPRi Gene Perturbation Atlas, Harmonizome

Up-regulated genes (256):
ABCA4 ACTR3 ADTRP AGER AHSG AKR7A3 ALDH3A1 ALPL AMBN AMH ANGPT4 APOA1 AREG ARL14EPL ARL9 ARSL ASB14 ASIP B3GALT2 BTN2A2 C11orf16 C19orf18 C1orf105 C1QTNF8 CACNA2D4
CALML6 CAMK2B CAPN12 CAPN9 CASP3 CCDC78 CCDC87 CCSER2 CD226 CD70 CDC20B CDC42EP2 CDH2 CDH20 CDNF CFAP99 CHRNB4 CLDN14 CLEC4D COL20A1 COL6A6 COTL1 CPHXL CST1 CST4
CWF19L2 CXorf58 CYB561D1 CYP8B1 DEFB131B DGAT2L6 DHRS2 DIAPH1 DIO1 DKK4 DNAJB7 DRP2 DYNLRB2 ENTPD3 ERICH6B ERV3-1-ZNF117 F3 FAM13C FAM163A FAM163B FAM180A FASTKD3 FBLN7 FGD2 FGF4
FLI1 FRZB GADL1 GALT GBX1 GCC1 GDPD3 GGCX GIGYF2 GJD2 GNA14 GOLGA8O GPR20 GRM6 GSTM5 H2BC14 HAL HAO2 HAS1 HBG2 HEBP2 HFE HLA-DOB HLF HP1BP3
HPD HSD11B1 IFI16 IGFBP3 IL12RB1 IL18R1 IL21R IL2RB IQCJ IRGM IRX4 JAML KCND3 KCNRG KIF12 KLHL41 LAMA1 LEP LGALS12 LHX8 LKAAEAR1 LMBR1 LOC122526780 LRRC61 LRRIQ3
LRRN4 LRRTM2 LSP1 LURAP1L LY6S LYPD5 MAGEB17 MBLAC1 MED10 MESP2 MOSMO MRPL45 MUC20 MUCL3 MYH15 MYORG NAA60 NAP1L2 NDP NFAM1 NLRP12 NOL3 NOSIP NPPB NPPC
NPY1R NRIP2 NT5DC4 NTRK1 NUTF2 NUTM2A NXPE1 OOSP1 OPA3 OPTC OR2AG1 OR52A5 ORAI2 OTOA OTOF OTOP2 P2RY14 PCDHB12 PCDHB4 PCDHGA7 PDE1B PDYN PITX2 PLA2G4E PLEK2
PLET1 PLRG1 PNPLA1 PODNL1 POLR2F POLR3C PON3 POTEJ PPARG PPP1R12B PPP1R3F PRELP PSKH2 PSMA8 PTGER4 PTH PTPN22 PTPRB PUS7 PWWP3B QNG1 RAMP1 RBFOX1 RFPL2 RFX8
RHBG RHCG RNF17 SBSPON SCN7A SCNN1B SERPINA10 SFN SFTA2 SFXN3 SHC2 SIGLECL1 SKP1 SLC16A11 SLC23A1 SLC25A16 SLC35B1 SLC38A4 SLC5A11 SLC6A1 SLC8A3 SPDYE1 SRCIN1 SV2B TAF9B
TAFA1 TAS2R19 TENT5C TGIF1 TGM1 TLK2 TLR5 TMEM31 TMPRSS12 TNFAIP3 TNFRSF10B TPPP TTC16 TYSND1 UCN UCP1 UNC13C USP26 VCX3A VSTM2A VWA7 WASF3 WFDC8 WNT8B XKR3
YME1L1 ZNF773 ZNF774 ZNF98 ZPBP ZSCAN22
